BRD-A68061604_-666_A375_6.0_h_10.0_um
Homo sapiens, Harmonizome dataset LINCS L1000 CMAP Signatures of Differentially Expressed Genes for Small Molecules

Set type: small molecule perturbation
Association: gene-small molecule associations by differential expression of gene following small molecule perturbation
Measurement: gene expression by L1000 assay

Increased expression (40):
1060P11.3, ADIRF, ASNS, CD58, CFD, CLIC4, DPYSL2, GARS1, GDF15, GLRX, GPR137B, GUSBP11, H1-2, H2AC6, H2BC5, HMOX1, HSPA1A, IGHD, IGHM, IGKV1-5, IGKV4-1, IGL, IGLJ3, IGLL3P, IGLV2-23,
INSIG1, LXN, MICB, MUC5B, NEU1, NTRK2, PHGDH, PYCR1, RCAN1, SDCBP, SLC38A1, TFPI, TRIB3, TRIM2, VAT1

Decreased expression (15):
ASCL1, BTG3, CADM1, CCND1, DENND2B, EGFR, GJA1, HAL, IGFBP3, MRPS2, MSH6, MYO1B, PFN2, RBP1, TIMM22
